Organism: Homo sapiens
Source: ChEA3 benchmark signatures
Content: genes that go up after a single transcription factor is knocked out, knocked down or overexpressed (GEO study)

Genes (392):
SHMT2, H4C3, UQCRFS1, KDELR2, RBM10, PEBP1, PHGDH, NBPF14, ALDH2, MTCH1, SRM, PKM, HLA-B, SLC7A5, NT5DC2, YBX1, IER3, TMEM183BP, DPYSL2, VAT1, RPL13, PDIA3, MIR1244-3, EEF1G, PABPC1,
TPD52L2, DLST, GLG1, CCT4, CKS2, RTCB, AATF, RCC1, RAN, NME4, EIF4A1, CPVL, MLF2, NARS2, RPS15, LTA4H, TPI1, TMEM106C, BCAP31, PSMB6, PRDX6, MCM7, BAX, SARS1, TUFM,
HNRNPC, PMPCB, NELL2, RPA2, RPLP0, TSPAN3, PRKCZ, PSMC5, FDXR, RTN4, CDK4, RPL26L1, MTA1, CD81, GDI2, PARP1, HYOU1, TRAP1, UCHL1, GARS1, ATP1A1, RPL18AP3, MCM5, SLC12A7, JAM3,
CTBP1, PFDN5, DEAF1, MAPRE1, COCH, MRPL12, FHL1, MXRA7, GUK1, PTS, ATXN10, DNAAF5, EIF4B, ATP5PD, RPL4, PPP1R14B, MORF4L2, EIF3CL, ARHGDIA, UROD, CYC1, CCNB1IP1, ANXA5, CDIPT, RPL32,
BTBD2, YWHAE, RNH1, UBE2M, NPIPA1, ACTB, PTMA, EWSR1, RPSA, UQCRC1, PHF10, HSP90AB1, UBB, NDUFC1, SULT1A1, COASY, ODC1, EEF1D, KPNB1, NDC1, MYC, RLIM, ISCU, SEC61A1, ATP6V1G1,
SF3B2, CPSF6, CKS1B, HNRNPAB, NDUFV1, GPX1, PRPF19, MAGED1, GNAS, RAC3, ECHS1, NPIPB5, RPS27L, BUD23, CAPRIN1, IFNGR2, RAD23A, FDFT1, TMED2, PIEZO1, NELFCD, CCT3, REEP4, DGKZ, ACLY,
FXYD5, YBX3, HSPA8, CSNK2B, BEX4, PRDX4, NONO, FTH1P5, SNRPB, PGM1, EIF2B3, TUBB6, P4HB, TRIAP1, POM121C, TUBB4B, MARCKSL1, STT3A, PPP2CA, EEF1B2, ATP5F1B, HDGF, GOT1, MT1X, CNOT7,
ARMCX6, EIF3H, UBA1, PSMB7, EIF4G1, SF1, MRTO4, B4GALT2, POLR2J, LPCAT1, H3P6, MT2A, CEBPB, PRPF8, SEC61G, GOT2, COX6A1, RPL5, KARS1, SSRP1, CNIH1, PPIF, MCM3, EIF4A3, PTMAP5,
FLI1, TMEM258, PA2G4, RPL8, RPL13A, BAG6, BSG, PFKM, FTL, MT1HL1, NME1, TRABD, VAPA, PKD1P1, NOP53, TRIM28, CHD1L, UTP11, CCT7, PSME1, TRIB1, SNRPD2, TKT, ZNF207, RPL12,
NDUFB11, B2M, FAU, BEX3, RPL36A, GSTP1, UBE2E3, H2BC12, PRMT1, HLA-A, RPS5, LARP1, GMPS, RPS8, HERPUD1, VDAC2, LMNB1, GPI, HNRNPM, MMADHC, TXN, ADAR, H2BC12L, TIMM8B, DGCR6L,
VPS51, RPS6, TUBB3, TMSB10, RPN2, PPT1, RPS11, JTB, IER2, DDB2, PPIB, LDHA, KIF18B, GNG5, TSPO, RPS20, DDX47, ANP32B, LRRC59, PGK1, POLR3E, UNC119B, TRIB3, SESN1, NHP2,
AHCY, SLC35F2, RPL35, AKR1B1, PCBP1, CPSF7, RUVBL2, PARK7, GUSB, SPCS2P4, AP2B1, NOMO2, RHOA, ACTG1, SINHCAF, EIF3B, ATP5MC2, MRPS30, CDC20, PSMB4, FADS1, HGS, PCCB, RPL34, PDHA1,
SDCBP, PABPC3, RPL19, PSAP, SNRNP40, ARPC1A, PRPS1, ENTREP3, PFDN2, C1QBP, SSR4, ATP6V0B, RPS18, SEC31B, FXR1, PDIA6, ANXA6, ATP6AP1, PRMT5, RPL24, YWHAQ, RPL13AP6, UBC, APRT, ARF1,
PJA1, PACSIN2, RPL10A, NPM3, RPS27A, ATP6V0D1, GAPDH, KDM1A, PSMB3, PSMD3, PHB2, HIGD2A, MRPL2, CYB5R3, PRDX1, MSN, PI4KAP2, ATF4, DPH5, COQ8A, MRPL15, PCBP2, MAEA, TTLL12, UCK2,
SRSF9, UBA52, HEBP2, DKC1, SUCLG1, ACAT1, FOXK2, HINT1, ALDOA, DNAJA3, MLEC, DENND5A, TUBG1, STARD7, AP2S1, EIF4EBP1, RNPS1, SLC1A5, HSPA5, EIF6, SNRNP70, B4GALT5, RABAC1, SLC39A14, POLR2E,
CUEDC2, CDC37, UBE2S, PPA1, FAM50A, DDIT4, CNBP, SETP4, CDK2AP1, DDOST, KRT18, CAPN15, CBX6, SEM1, SAT1, TUBB, ENO1

Experiment: FLI1 EWSFUSION EXPRESSION HUMAN GSE1822 CREEDSID GENE 1187 UP
